# TNFA-MCF7

Organism: Homo sapiens
Source: Enrichr library LINCS L1000 Ligand Perturbations
Set type: genes differentially expressed after treatment with a ligand
Resource: https://clue.io/

Up-regulated or higher (159):
ACKR3, ALOX5, ANKRD36B, ANPEP, ARHGDIB, ASS1, ATF3, ATP1B1, AUTS2, BCL3, BCL6, BIRC3, C3, CCL20, CD47, CD74, CD83, CD9, CDC42BPA, CEBPD, CFB, CFLAR, CHI3L2, CLIC4, CSF1,
CSF2RB, CTSB, CTSS, CX3CL1, CXCL10, CXCL13, CXCL8, CXCR4, DEPP1, DHRS2, EFNA1, EIF4G1, EPAS1, F3, FILIP1L, FNDC3B, GBP1, GBP2, GCH1, GRAMD2B, HIVEP2, HLA-B, ICAM1, ICAM2, IER3,
IFIH1, IFIT2, IFNGR2, IKBKE, IL2RG, IL32, IQGAP1, IRF1, ITGAV, JAG1, JUN, JUNB, KMO, KRT20, KRT7, LAMB3, LGALS3BP, LRIG1, LTB, MAFF, MAMLD1, MAP3K8, MARCKS, MMP9, MREG,
MSLN, MUC1, NAMPT, NFE2L3, NFKB1, NFKB2, NFKBIA, NFKBIE, NIBAN1, NINJ1, OASL, OPTN, PALLD, PEG10, PELI1, PLAU, PLAUR, PLPBP, PLXNB2, PMAIP1, PNMA2, PNRC1, PRDX2, PRRC2C, PSMB8,
PSME4, PTX3, RAB11FIP1, RASGRP1, REL, RELB, RFTN1, RFX5, RGCC, RHOB, RIPK2, RNF19B, ROBO1, SAMD4A, SDC4, SERPINA1, SERPINA5, SERPINF1, SLC1A3, SLC2A6, SLC39A14, SLCO3A1, SMAD1, SOCS1, SOD2,
SOX4, SPIB, SQLE, STAT6, SULF1, TAP1, TAPBP, TCIM, TICAM1, TLR2, TMEM158, TNF, TNFAIP2, TNFAIP3, TNFAIP6, TNFAIP8, TNFRSF10B, TNFRSF9, TNFSF10, TNIP1, TNS3, TRAF1, TRAF3, TREM1, TRIM2,
TSC22D1, TSPAN7, TUBB2B, VCAM1, VCL, VEGFA, XAF1, ZC3H12A, ZHX2

Down-regulated or lower (162):
FABP4, RPS11, TSPAN4, NFIB, RAMP3, PMP22, UGT2B4, HNRNPD, PWP1, LORICRIN, CENPU, DST, SMARCA2, ACTC1, RELN, MALL, CDH1, AGR2, KLK5, SLC1A1, SDC1, TFAP2A, PIK3R1, ATP1B3, ANP32B,
PRSS3, SELENOW, MRPS30, NUP210, LEPR, NETO2, TMEM254, ADH1B, MAGEB2, HGD, IL13RA2, POLE2, RGS5, DEFB1, HNRNPH3, OLFM4, LSM5, ALDH1A3, HMGB2, ACP3, SHLD2, CDC42, KRT10, DSP, ERMP1,
RBP1, SERPINB3, CYP4B1, MLPH, HOXB7, CD200, SET, CEBPA, PLAT, LAGE3, KRT5, ATP6V0D1, TM4SF1, FST, GNPTAB, ESRP1, SCGB1D2, VIM, GALC, CFH, CACNA2D2, AGTR1, HOXB6, SPDEF, FGFR4,
SERPINB5, KRT6B, FLNC, HAS2, HACD2, CALML3, LMO2, EVI2B, GPX3, ZBTB38, SRGN, LAMP5, DEGS1, BAG3, BLNK, KANK1, TYRP1, ELAPOR1, RGS4, REEP1, KRT15, B3GALNT1, TPD52L1, PUF60, CELSR2,
ZIC1, GALNT12, DCN, PLA1A, NID2, OLFML3, POLG2, DAB2, MMP3, MEF2C, CXCL12, TTN, FLG, UQCRB, PLAAT3, PSIP1, SCGB2A1, TFF3, ZSCAN31, SPINK5, PTN, GATA3, HOXC6, GABRP, HTATIP2,
TEX10, SULT1C2, DACH1, SLURP1, TCN1, ADAMTS1, TUBA4A, TFAP2C, NFATC3, LY6E, STOM, SH3YL1, ATP8A1, JCHAIN, GPM6B, KRT14, PSMD6, CD36, BUB3, IGF1, ETV5, FABP5, CDC50B, MAP7, RAB25,
HLTF, AOX1, DSG1, MPDZ, ADCY1, MORC4, KLK7, SRPX, CRYM, TRIM68, SCGB2A2, ADO
